Set: thiocolchicoside-5095
Species: Homo sapiens
Database: Harmonizome dataset CMAP Signatures of Differentially Expressed Genes for Small Molecules
Set type: small molecule perturbation
Association: gene-small molecule associations by differential expression of gene following small molecule perturbation
Measurement: gene expression by microarray

Increased expression (97):
ALOX5AP, AOC2, APBB2, APOB, APOC1, ASCL1, BATF, BMP4, CACNG1, CALCR, CASP10, CCDC40, CD28, CDHR2, CEP68, CLCN5, CLTC, CLUHP3, CPEB1, CRTC1, DGKA, DNM2, DOK3, DOK5, DRP2,
EGR1, ELK4, ERN2, ETV3, FAM120C, FOXO4, GABRR2, HDAC11, HUS1, IL2RG, ITGA7, JHY, KCNS1, KMT5A, LMX1B, LPCAT4, MAGEA5P, MCOLN3, MEFV, MYOZ1, NAGLU, NCAPH2, NEUROD6, NOX1, NPIPB3,
NSD3, PAQR5, PAX8, PCDHA5, PDE8B, PDGFRA, PECAM1, PLA2G5, PLAAT2, PLCL2, PLEKHF1, PPIL2, PPP4R4, PRDX2, PTGER3, PTPRJ, RAD51, RIBC2, RUNX1, RUNX3, SAA3P, SARS2, SBNO1, SFTPB, SH2D2A,
SIGLEC8, SIRT5, SLC39A9, SLC8A2, SORBS1, SP100, SPATA1, SRCAP, TEF, TGFB1, TK2, TMEM231, TMT1A, TPM3, TRO, TSPAN7, VIPR2, XRCC6, YWHAH-AS1, ZC3H7B, ZNF34, ZNF688

Decreased expression (97):
- AAAS (aladin WD repeat nucleoporin)
- ABCA3 (ATP binding cassette subfamily A member 3)
- ABHD8 (abhydrolase domain containing 8)
- AK5 (adenylate kinase 5)
- APOL6 (apolipoprotein L6)
- ARHGAP5 (Rho GTPase activating protein 5)
- ARHGEF28 (Rho guanine nucleotide exchange factor 28)
- ARID3B (AT-rich interaction domain 3B)
- ASPSCR1 (ASPSCR1 tether for SLC2A4, UBX domain containing)
- ATAD5 (ATPase family AAA domain containing 5)
- BAG4 (BAG cochaperone 4)
- BAHCC1 (BAH domain and coiled-coil containing 1)
- BEX1 (brain expressed X-linked 1)
- C1R (complement C1r)
- CCDC85C (coiled-coil domain containing 85C)
- CDK6 (cyclin dependent kinase 6)
- CILK1 (ciliogenesis associated kinase 1)
- CNTNAP1 (contactin associated protein 1)
- CSGALNACT2 (chondroitin sulfate N-acetylgalactosaminyltransferase 2)
- CXCL2 (C-X-C motif chemokine ligand 2)
- DBR1 (debranching RNA lariats 1)
- DCAF13 (DDB1 and CUL4 associated factor 13)
- DENND4A (DENN domain containing 4A)
- DNAAF11 (dynein axonemal assembly factor 11)
- DNMBP (dynamin binding protein)
- DYNC1I1 (dynein cytoplasmic 1 intermediate chain 1)
- ERF (ETS2 repressor factor)
- EYA4 (EYA transcriptional coactivator and phosphatase 4)
- FAM222B (family with sequence similarity 222 member B)
- FBXL15 (F-box and leucine rich repeat protein 15)
- FGD1 (FYVE, RhoGEF and PH domain containing 1)
- FKBP5 (FKBP prolyl isomerase 5)
- GLTP (glycolipid transfer protein)
- GNB1L (G protein subunit beta 1 like)
- GPATCH1 (G-patch domain containing 1)
- GPRASP3 (G protein-coupled receptor associated sorting protein family member 3)
- GRWD1 (glutamate rich WD repeat containing 1)
- GTF2A1 (general transcription factor IIA subunit 1)
- H1-3 (H1.3 linker histone, cluster member)
- H2AC14 (H2A clustered histone 14)
- H2AC17 (H2A clustered histone 17)
- HIRA (histone cell cycle regulator)
- HIVEP1 (HIVEP zinc finger 1)
- HLX (H2.0 like homeobox)
- IFI6 (interferon alpha inducible protein 6)
- IFT54 (intraflagellar transport 54)
- JUNB (JunB proto-oncogene, AP-1 transcription factor subunit)
- KCNN1 (potassium calcium-activated channel subfamily N member 1)
- KIRREL1 (kirre like nephrin family adhesion molecule 1)
- LRFN3 (leucine rich repeat and fibronectin type III domain containing 3)
- LRRC42 (leucine rich repeat containing 42)
- MAP3K20 (mitogen-activated protein kinase kinase kinase 20)
- ME3 (malic enzyme 3)
- MED4 (mediator complex subunit 4)
- MTA2 (metastasis associated 1 family member 2)
- NPY1R (neuropeptide Y receptor Y1)
- OR7E47P (olfactory receptor family 7 subfamily E member 47 pseudogene)
- OSMR (oncostatin M receptor)
- PACS1 (phosphofurin acidic cluster sorting protein 1)
- PALMD (palmdelphin)
- PGPEP1 (pyroglutamyl-peptidase I)
- PID1 (phosphotyrosine interaction domain containing 1)
- PLEKHA6 (pleckstrin homology domain containing A6)
- PPL (periplakin)
- PPP1R9A (protein phosphatase 1 regulatory subunit 9A)
- PPP2R3B (protein phosphatase 2 regulatory subunit B''beta)
- PPP4R3B (protein phosphatase 4 regulatory subunit 3B)
- PRKAA2 (protein kinase AMP-activated catalytic subunit alpha 2)
- PRKG2 (protein kinase cGMP-dependent 2)
- PTPRS (protein tyrosine phosphatase receptor type S)
- RESF1 (retroelement silencing factor 1)
- SAYSD1 (SAYSVFN motif domain containing 1)
- SEC61A2 (SEC61 translocon subunit alpha 2)
- SENP7 (SUMO specific peptidase 7)
- SLC14A1 (solute carrier family 14 member 1 (Kidd blood group))
- SLC20A2 (solute carrier family 20 member 2)
- SLC35C1 (solute carrier family 35 member C1)
- SPATA7 (spermatogenesis associated 7)
- SPIDR (scaffold protein involved in DNA repair)
- SPRYD7 (SPRY domain containing 7)
- SPSB1 (splA/ryanodine receptor domain and SOCS box containing 1)
- STARD3 (StAR related lipid transfer domain containing 3)
- STEEP1 (STING1 ER exit protein 1)
- SUV39H2 (SUV39H2 histone lysine methyltransferase)
- TAF13 (TATA-box binding protein associated factor 13)
- TEDC2 (tubulin epsilon and delta complex 2)
- TMEM132A (transmembrane protein 132A)
- TMEM183A (transmembrane protein 183A)
- TMEM186 (transmembrane protein 186)
- TMEM209 (transmembrane protein 209)
- UBQLN4 (ubiquilin 4)
- XAB2 (XPA binding protein 2)
- ZBTB10 (zinc finger and BTB domain containing 10)
- ZNF286A (zinc finger protein 286A)
- ZNF552 (zinc finger protein 552)
- ZNF675 (zinc finger protein 675)
- ZNF74 (zinc finger protein 74)
